# Netilmicin-40 mg/kg in Saline-Rat-Kidney-5d

Organism: Rattus norvegicus
Source: Enrichr library DrugMatrix
Set type: genes differentially expressed in rat or human cells and tissues after a compound
Resource: https://ntp.niehs.nih.gov/drugmatrix/

Up-regulated or higher (370):
Acaa1b, Acaa2, Acadl, Acads, Acadvl, Acox1, Acsl1, Acsl4, Acsm2, Acy1, Adam10, Adh1c, Adnp, Adora1, Adora3, Adtrp, Agtrap, Agxt2, Ahcy, Ak3, Alad, Amacr, Amfr, Ankrd13c, Anpep,
Anxa1, Aph1a, Arf5, Aspa, Aspg, Atp1b3, Atp5f1d, Atp5pb, Atp6v1a, Bckdhb, Bdh2, Bpnt1, Bri3, Bsg, Bud23, Bzw1, C10h5orf15, Cacul1, Calm3, Canx, Casp2, Cbx7, Ccdc12, Cd63, Cdc42,
Cdc50a, Cdh1, Cdipt, Cdv3l1, Chd1l, Cib1, Cideb, Cisd1, Cisd3, Clcnka, Clic4, Clp1, Clpx, Cltrn, Cmtr1, Cnnm3, Comt, Copb2, Cotl1, Cox18, Cox5a, Cpt1a, Crat, Crb3, Creld2,
Cryab, Ctbp1, Cth, Ctsh, Ctsl, Cubn, Cxcl11, Cxxc5, Cyp2e1, Cyp51, Dao, Dazap1, Dcn, Ddx27, Decr1, Degs1, Dpp4, Dpp7, Dram2, Dusp3, Eef2, Egf, Egln1, Ehd4, Ehhadh,
Eif4a1, Emc3, Eml2, Enpep, Entpd4, Epcam, Ephx2, Eps8l2, Espn, Ethe1, Ezh1, Faap24, Fam107b, Fam20c, Fbp1, Fbxl14, Fbxo22, Fbxw5, Fcgrt, Fgl2, Fkbp1a, Fmo1, Fsaf1, Ftcd, Fth1,
G0s2, G6pc1, Gadd45a, Gal, Gamt, Gclm, Gda, Gdf15, Ghdc, Glb1, Gldc, Glmp, Glul, Glyatl2, Gpm6a, Gpx2, Gpx3, Grhpr, Grn, Gsta2, Gstt3, Guk1, Haao, Hacl1, Hand1,
Hemk1, Hltf, Hmga2, Hnmt, Hp1bp3, Hpn, Hspa4, Hspb6, Iah1, Ibsp, Id3, Idh3a, Inhbe, Ip6k1, Irf7, Kank1, Khk, Kiaa1191, Kifc1, Klk1b3, Pnp, Kti12, Lamtor1, Ldha, LOC103690178,
LOC690109, Lrpap1, Macrod1, Maf1, Mal2, Manba, Map2k5, Map3k12, Map4k3, Med17, Med20, Med24, Mfn2, Mgll, Mgst1, Mlycd, Mob1a, Mpc1, Mpp1, Mpst, Mrfap1, Mrps25, Mrps5, Mrps7, Mtarc2,
Napa, Nat8f3, Ndfip1, Ndufv2, Nfe2l2, Nhej1, Nherf1, Ninj1, Nipsnap1, Nit1, Nlgn2, Nlrp6, Nme2, Nr1h4, Nsmce2, Nubp1, Nudt4, Oplah, P4hb, Pah, Pbld1, Pck1, Pdcd7, Pdia3, Pex19,
Pgam1, Phb2, Pip4k2c, Pitpnb, Pkig, Pklr, Plat, Plau, Plbd2, Plekha1, Plekhb2, Plpbp, Plpp2, Plpp3, Pmm2, Pmpca, Pnpla2, Pole4, Ppfia4, Ppm1a, Ppp1cb, Ppp2ca, Prodh1, Prss8, Psat1,
Psma1, Psmb3, Psmc2, Psmd11, Psmd6, Ptdss1, PTHR1, Ptpro, Pts, Pttg1ip, Rab11a, Rab11b, Rab11fip3, Rab17, Rab29, Rab5if, Rab6a, Rad23b, Ranbp1, Rbp1, Rbpms2, Retsat, Rexo4, Rfk, RGD1564906,
Rheb, Rnf181, Rnf185, Rnpep, Rock2, Rpl10, Rpl10a, Rpl6, Rps15, Rps20, Rps6, Rraga, S100a16, S100a4, S100b, Sc5d, Sdcbp, Serpini2, Sert1, Sf3b2, Sh3tc2, Shisa5, Slc13a2, Slc16a1, Slc19a1,
Slc22a18, Slc22a2, Slc22a5, Slc25a10, Slc25a25, Slc25a3, Slc25a36, Slc25a4, Slc25a52, Slc27a2, Slc2a5, Slc31a2, Slc35b4, Slc3a1, Slc6a18, Slc7a12, Slco1a1, Smad5, Smim8, Snn, Snx5, Sostdc1, Spp1, Spp2, Src,
Srrm2, Srsf5, Stard7, Stat1, Stmp1, Suclg1, Sult2a2, Dst, Swi5, Sypl1, Tacr1, Tepsin, Thada, Tmbim6, Tmem150a, Tmem176a, Tmem178a, Tmem222, Tmem252, Tmem38b, Tmem50b, Tmem82, Tollip, Tpcn1, Tprg1l, Tpt1,
Tspan3, Tst, Tubb4b, Txn1, Txnip, Ube2b, Ube2z, Ubr7, Upb1, Usp38, Usp8, Vdr, Vnn1, Wbp2, Wls, Wnk1, Ythdf3, Zfp36l1, Znrf1

Down-regulated or lower (230):
Bag3, Pfdn1, Vps37a, Tmlhe, Micos10, Col6a3, Ndufa3, Dgkg, Prdx2, Rpl39, Rbbp7, Cd74, Fads1, Tbca, Osbpl9, Mrpl16, Atp5f1a, Park7, Acat1, Atp5po, Smagp, Babam2, Rps11, Tagln, C1h11orf58,
Tgm2, Dek, Ndufb5, Tmem205, Fundc1, Rps10, Pgk1, Mrpl42, Slc25a30, Plcg1, Slc39a8, Timm13, Hspa5, Odc1, Rpl29, Rps8, Krt7, Acta2, Klc2, Gtf2h5, Flna, Arl2bp, Chchd3, Usp5, Cfl1,
Calb1, Dstn, Ggh, Rufy1, Epb41l5, Atp6v0b, St3gal6, Prkra, Snrpb, Kcna2, Galm, Tmem50a, Sult1c2a, Wdfy1, Inmt, Palm2akap2, Folr1, Igfbp5, Perp, Idh3g, Gipc2, Trim35, Smpd1, RGD1561181, Kmt5a,
Ndrg1, Pcca, Sesn1, Mtx2, Ccn2, Selenof, Eps8, Tmem256, Mrpl27, Ndufs2, Nme3, Atp6ap2, Akap17a, HIAT1, Ndufaf8, Mrpl53, Cox7a2l, Manf, Mrpl28, Stmn1, Psma6, Pabir1, Gstp1, Igfbp3, Ndufb8,
Coa5, Cnpy3, Ehd1, Uqcrh, Psph, Pacc1, Vim, Hnrnpm, Pgcka1, Herpud1, Alas2, Tmed9, Dcxr, Gatm, Hmgn1, Msmo1, Ndufb10, Ybx3, Ugp2, Sod1, Fbln5, Hnrnpk, Tmed7, Cggbp1, Rps19,
Hmgn3, Defb1, Ola1, Cyp4a8, Pgap6, Mrps23, Pyroxd2, RT1-Da, Ndufa5, Ppp1r1a, Gsta3, Crtap, Slc37a4, Igsf11, Cops6, Akr7a3, Snx6, Itpa, Cxcl12, Nrep, Son, Prdx1, Lmbrd1, Tcp1, Capn1,
Eif2s2, Kmt2b, Csde1, C18h18orf32, Atp1b1, Lamp1, Cept1, Gucy1b2, Nr2f6, Rbis, Eef1g, Sorbs1, Lactb2, Pcolce, Abhd17c, Cdip1, Fxyd2, Mrps33, Ncbp1, Hsbp1, Xpo7, Erlin1, Cuta, Ppp1r12c, Bkgd,
Vps51, Hspe1, Slc30a4, Tff3, Tsku, Adi1, Pum2, Rack1, Galnt2, Echdc2, Irf2bpl, Atp5mf, Cryz, Gc, Cndp1, Lage3, Ndufaf7, Rpl23, Tbce, Arid2, Sparc, Slc6a8, Gclc, Pitrm1, Derl1,
Prph, Sike1, Ndufb7, Rps3a, Nnt, Paxx, Stt3b, Dnajc15, Atp5mc3, Galnt11, Psma2, Cbs, Popdc2, Sub1, Trappc1, Rrp7a, Itm2c, Psme1, Ostf1, Prkar2a, Rpsa, Pxmp4, Cyb561, Selenop, Klf9,
Ran, Rps17, Ufsp2, Uqcrc2, Hopx
